CPC014 PC3 24H-s1104-10.0
Homo sapiens, Enrichr library LINCS L1000 Chem Pert

Set type: genes differentially expressed after treatment with a drug or compound
Resource: https://clue.io/

Up-regulated or higher (97):
SRCAP, FAM174C, CTRL, TRAPPC3, HDAC6, CXCR3, ACAN, UBE2C, CTSZ, ALDH18A1, UGCG, VWA7, IFT74, PAIP1, ATXN2L, CA5BP1, AP2S1, SHTN1, EI24, RAB3GAP2, KIF5C, GPR63, DENND5B, UTP14A, H2BC4,
CD59, XPNPEP2, DKK3, BAP1, FSHB, ATP11A, PPP6R1, CASQ1, BTN2A2, CERS4, UBQLN2, SLC17A7, LLPH, VAPB, HTATSF1, ABCA5, ACTG1, ITGA4, ALDH3A2, HDC, CDKN2A, CCND2, CYP3A43, CDC14B, CEACAM5,
FBXL12, CST8, LY75, MAP2K5, CDH6, ENPP1, TAF1A, FRY, KRT84, HFE, TMEM97, ITGB5, ATOSB, HLA-DRA, AQP1, ACKR4, RAD50, CHD8, LRPAP1, ECH1, ANGPT2, PRKG1, SYK, LHCGR, POLR1C,
NPAS1, CFH, NPHP4, XPO7, DCT, HOMER2, IMPG1, PNP, EIF1AX, CLPB, OGFOD1, ABCA6, DYRK2, EIF2S2, PSIP1, ADCYAP1, LEPR, GRK6, CCDC6, CA14, AMDHD2, JPT2

Down-regulated or lower (129):
- ACTR5 (actin related protein 5)
- LMF2 (lipase maturation factor 2)
- BLNK (B cell linker)
- PMM2 (phosphomannomutase 2)
- TRIB1 (tribbles pseudokinase 1)
- FPR1 (formyl peptide receptor 1)
- HIP1 (huntingtin interacting protein 1)
- FZR1 (fizzy and cell division cycle 20 related 1)
- ZPBP (zona pellucida binding protein)
- TRIM2 (tripartite motif containing 2)
- ZNHIT2 (zinc finger HIT-type containing 2)
- CASP7 (caspase 7)
- COPB2 (coat protein complex I subunit beta 2)
- AHNAK (AHNAK nucleoprotein)
- ANK2 (ankyrin 2)
- CADM4 (cell adhesion molecule 4)
- C19orf53 (chromosome 19 open reading frame 53)
- GABRR2 (gamma-aminobutyric acid type A receptor subunit rho2)
- AGTR2 (angiotensin II receptor type 2)
- CHD3 (chromodomain helicase DNA binding protein 3)
- AKR1C1 (aldo-keto reductase family 1 member C1)
- DHRS2 (dehydrogenase/reductase 2)
- FBXL2 (F-box and leucine rich repeat protein 2)
- KDELR2 (KDEL endoplasmic reticulum protein retention receptor 2)
- ALOX5 (arachidonate 5-lipoxygenase)
- IGHM (immunoglobulin heavy constant mu)
- RRN3 (RNA polymerase I transcription factor RRN3)
- CLTC (clathrin heavy chain)
- CYP1A1 (cytochrome P450 family 1 subfamily A member 1)
- LAMB4 (laminin subunit beta 4)
- RPL39L (ribosomal protein L39 like)
- CRK (CRK proto-oncogene, adaptor protein)
- FAM135A (family with sequence similarity 135 member A)
- SLC35F2 (solute carrier family 35 member F2)
- EVA1B (eva-1 homolog B)
- EML3 (EMAP like 3)
- CRB1 (crumbs cell polarity complex component 1)
- ARHGAP25 (Rho GTPase activating protein 25)
- TMEM258 (transmembrane protein 258)
- AKT3 (AKT serine/threonine kinase 3)
- FH (fumarate hydratase)
- TENT4A (terminal nucleotidyltransferase 4A)
- BLTP1 (bridge-like lipid transfer protein family member 1)
- BHLHE40 (basic helix-loop-helix family member e40)
- ZNF783 (zinc finger protein 783)
- EIF4G1 (eukaryotic translation initiation factor 4 gamma 1)
- CPD (carboxypeptidase D)
- CDHR1 (cadherin related family member 1)
- CLTCL1 (clathrin heavy chain like 1)
- MACF1 (microtubule actin crosslinking factor 1)
- ERAL1 (Era like 12S mitochondrial rRNA chaperone 1)
- APOBEC3G (apolipoprotein B mRNA editing enzyme catalytic subunit 3G)
- AKT1 (AKT serine/threonine kinase 1)
- DHRS7B (dehydrogenase/reductase 7B)
- ELK4 (ETS transcription factor ELK4)
- IKBKE (inhibitor of nuclear factor kappa B kinase subunit epsilon)
- CARMIL1 (capping protein regulator and myosin 1 linker 1)
- ADCK2 (aarF domain containing kinase 2)
- FBXL6 (F-box and leucine rich repeat protein 6)
- TIMCC (TIM double twin CX3C motif chaperone)
- PUM2 (pumilio RNA binding family member 2)
- DTL (denticleless E3 ubiquitin protein ligase adapter)
- ASB4 (ankyrin repeat and SOCS box containing 4)
- G3BP2 (G3BP stress granule assembly factor 2)
- CRYBB1 (crystallin beta B1)
- IFNA14 (interferon alpha 14)
- BICD2 (BICD cargo adaptor 2)
- CPNE6 (copine 6)
- NUP133 (nucleoporin 133)
- ANKRD12 (ankyrin repeat domain 12)
- ACSBG1 (acyl-CoA synthetase bubblegum family member 1)
- ZNHIT6 (zinc finger HIT-type containing 6)
- FRS2 (fibroblast growth factor receptor substrate 2)
- ARFGEF1 (ARF guanine nucleotide exchange factor 1)
- RBM15B (RNA binding motif protein 15B)
- ADAM17 (ADAM metallopeptidase domain 17)
- ATRX (ATRX chromatin remodeler)
- CPOX (coproporphyrinogen oxidase)
- CEP135 (centrosomal protein 135)
- TBC1D16 (TBC1 domain family member 16)
- OLFML2B (olfactomedin like 2B)
- DLEC1 (DLEC1 cilia and flagella associated protein)
- RNMT (RNA guanine-7 methyltransferase)
- ADRA1A (adrenoceptor alpha 1A)
- ARL3 (ARF like GTPase 3)
- EPAS1 (endothelial PAS domain protein 1)
- ZSCAN12 (zinc finger and SCAN domain containing 12)
- DDX19A (DEAD-box helicase 19A)
- CLASP2 (cytoplasmic linker associated protein 2)
- HESX1 (HESX homeobox 1)
- ERG28 (ergosterol biosynthesis 28 homolog)
- BLOC1S1 (biogenesis of lysosomal organelles complex 1 subunit 1)
- NOX1 (NADPH oxidase 1)
- GPR85 (G protein-coupled receptor 85)
- ACAA2 (acetyl-CoA acyltransferase 2)
- NAV2 (neuron navigator 2)
- DST (dystonin)
- ASAP3 (ArfGAP with SH3 domain, ankyrin repeat and PH domain 3)
- IDH2 (isocitrate dehydrogenase (NADP(+)) 2)
- GPR161 (G protein-coupled receptor 161)
- LINC01565 (long independently transcribed non-coding RNA 1565)
- GATA3 (GATA binding protein 3)
- DCK (deoxycytidine kinase)
- CD63 (CD63 molecule)
- HS3ST3A1 (heparan sulfate-glucosamine 3-sulfotransferase 3A1)
- ELP4 (elongator acetyltransferase complex subunit 4)
- CCND1 (cyclin D1)
- BCKDHB (branched chain keto acid dehydrogenase E1 subunit beta)
- DSP (desmoplakin)
- MAP4K4 (mitogen-activated protein kinase kinase kinase kinase 4)
- AMZ2 (archaelysin family metallopeptidase 2)
- PSMC6 (proteasome 26S subunit, ATPase 6)
- CNOT4 (CCR4-NOT transcription complex subunit 4)
- CENPC (centromere protein C)
- HPCAL4 (hippocalcin like 4)
- GFER (growth factor, augmenter of liver regeneration)
- DMAC2L (distal membrane arm assembly component 2 like)
- HMGN5 (high mobility group nucleosome binding domain 5)
- CALY (calcyon neuron specific vesicular protein)
- CASP3 (caspase 3)
- MTCL1 (microtubule crosslinking factor 1)
- SKIC2 (SKI2 subunit of superkiller complex)
- HLA-DMA (major histocompatibility complex, class II, DM alpha)
- GPRASP3 (G protein-coupled receptor associated sorting protein family member 3)
- EZR (ezrin)
- GLOD4 (glyoxalase domain containing 4)
- OXCT1 (3-oxoacid CoA-transferase 1)
- BBS4 (Bardet-Biedl syndrome 4)
- ABI2 (abl interactor 2)
